CRCGN013_HEPG2_24H:E06
Homo sapiens, Harmonizome dataset Carcinogenome Chemical Perturbation Carcinogenicity Signatures

d-mannitol 1.26 um perturbation at 24 h in HEPG2 (Carcinogenome)

Set type: small molecule perturbation
Association: gene-small molecule perturbation associations by differential expression of gene following small molecule perturbation
Measurement: gene expression by L1000 assay

Increased expression (27):
- UBQLN2 (ubiquilin 2)
- MLLT11 (MLLT11 transcription factor 7 cofactor)
- SNAP25 (synaptosome associated protein 25)
- LCN2 (lipocalin 2)
- TP53 (tumor protein p53)
- CDC45 (cell division cycle 45)
- TCFL5 (transcription factor like 5)
- ANO1 (anoctamin 1)
- CYCS (cytochrome c, somatic)
- TIAM1 (TIAM Rac1 associated GEF 1)
- FAIM (Fas apoptotic inhibitory molecule)
- EZH2 (enhancer of zeste 2 polycomb repressive complex 2 subunit)
- RUVBL1 (RuvB like AAA ATPase 1)
- HYOU1 (hypoxia up-regulated 1)
- EMSY (EMSY transcriptional repressor, BRCA2 interacting)
- SDHB (succinate dehydrogenase complex iron sulfur subunit B)
- DDX42 (DEAD-box helicase 42)
- PLEKHB1 (pleckstrin homology domain containing B1)
- ADAT1 (adenosine deaminase tRNA specific 1)
- PUF60 (poly(U) binding splicing factor 60)
- EVL (Enah/Vasp-like)
- PIK3R4 (phosphoinositide-3-kinase regulatory subunit 4)
- XPNPEP1 (X-prolyl aminopeptidase 1)
- CHAC1 (ChaC glutathione specific gamma-glutamylcyclotransferase 1)
- SCYL3 (SCY1 like pseudokinase 3)
- CHN1 (chimerin 1)
- PCDHB11 (protocadherin beta 11)

Decreased expression (22):
- ZNF586 (zinc finger protein 586)
- TARBP1 (tRNA guanosine 2 -O-methyltransferase TARBP1)
- IARS2 (isoleucyl-tRNA synthetase 2, mitochondrial)
- PCNA (proliferating cell nuclear antigen)
- LDHD (lactate dehydrogenase D)
- SLC7A5 (solute carrier family 7 member 5)
- DHRS7 (dehydrogenase/reductase 7)
- MAP7 (microtubule associated protein 7)
- DNAJB6 (DnaJ heat shock protein family (Hsp40) member B6)
- FIS1 (fission, mitochondrial 1)
- TES (testin LIM domain protein)
- CTSD (cathepsin D)
- GADD45A (growth arrest and DNA damage inducible alpha)
- NISCH (nischarin)
- MAPK13 (mitogen-activated protein kinase 13)
- FHIP2B (FHF complex subunit HOOK interacting protein 2B)
- PRPF4 (pre-mRNA splicing tri-snRNP complex factor PRPF4)
- PCBD1 (pterin-4 alpha-carbinolamine dehydratase 1)
- UBE3C (ubiquitin protein ligase E3C)
- EGF (epidermal growth factor)
- ZNF329 (zinc finger protein 329)
- CCNB2 (cyclin B2)
